# CPC014 SKB 24H-BRD-K25311561-10.0

Organism: Homo sapiens
Source: Enrichr library LINCS L1000 Chem Pert
Set type: genes differentially expressed after treatment with a drug or compound
Resource: https://clue.io/

Up-regulated or higher (13):
- AGRN (agrin)
- ASF1B (anti-silencing function 1B histone chaperone)
- BEX4 (brain expressed X-linked 4)
- CYSLTR2 (cysteinyl leukotriene receptor 2)
- EPRS1 (glutamyl-prolyl-tRNA synthetase 1)
- LILRB3 (leukocyte immunoglobulin like receptor B3)
- NR0B1 (nuclear receptor subfamily 0 group B member 1)
- NR0B2 (nuclear receptor subfamily 0 group B member 2)
- NR2E3 (nuclear receptor subfamily 2 group E member 3)
- PGM1 (phosphoglucomutase 1)
- PMM2 (phosphomannomutase 2)
- PTK2B (protein tyrosine kinase 2 beta)
- TMEM50A (transmembrane protein 50A)

Down-regulated or lower (8):
KIFBP RETREG2 ELOC EIF4E2 RRP8 CCL18 CREB1 SNCA
